Organism: Homo sapiens
Source: Harmonizome dataset LINCS L1000 CMAP Signatures of Differentially Expressed Genes for Small Molecules
Set type: small molecule perturbation
Association: gene-small molecule associations by differential expression of gene following small molecule perturbation
Measurement: gene expression by L1000 assay

Increased expression (66):
- 1060P11.3
- ABCC5 (ATP binding cassette subfamily C member 5)
- AHSA1 (activator of HSP90 ATPase activity 1)
- ATP11B (ATPase phospholipid transporting 11B (putative))
- ATP1B1 (ATPase Na+/K+ transporting subunit beta 1)
- ATP9A (ATPase phospholipid transporting 9A)
- BAG3 (BAG cochaperone 3)
- CASK (calcium/calmodulin dependent serine protein kinase)
- CD55 (CD55 molecule (Cromer blood group))
- CEBPA (CCAAT enhancer binding protein alpha)
- CHST2 (carbohydrate sulfotransferase 2)
- COQ8A (coenzyme Q8A)
- DDX17 (DEAD-box helicase 17)
- DNAJB1 (DnaJ heat shock protein family (Hsp40) member B1)
- DNAJB2 (DnaJ heat shock protein family (Hsp40) member B2)
- ELP1 (elongator acetyltransferase complex subunit 1)
- EZR (ezrin)
- GPC3 (glypican 3)
- HBB (hemoglobin subunit beta)
- HLA-DQA1 (major histocompatibility complex, class II, DQ alpha 1)
- HLA-DQB1 (major histocompatibility complex, class II, DQ beta 1)
- HMGCS1 (3-hydroxy-3-methylglutaryl-CoA synthase 1)
- HMOX1 (heme oxygenase 1)
- HPRT1 (hypoxanthine phosphoribosyltransferase 1)
- HSPA1A (heat shock protein family A (Hsp70) member 1A)
- HSPA6 (heat shock protein family A (Hsp70) member 6)
- HSPA8 (heat shock protein family A (Hsp70) member 8)
- HSPH1 (heat shock protein family H (Hsp110) member 1)
- IGHM (immunoglobulin heavy constant mu)
- IGHMBP2 (immunoglobulin mu DNA binding protein 2)
- IGLV2-23 (immunoglobulin lambda variable 2-23)
- ITM2A (integral membrane protein 2A)
- KCNS3 (potassium voltage-gated channel modifier subfamily S member 3)
- KLRK1 (killer cell lectin like receptor K1)
- LDLR (low density lipoprotein receptor)
- MAP7 (microtubule associated protein 7)
- MBP (myelin basic protein)
- ME1 (malic enzyme 1)
- MET (MET proto-oncogene, receptor tyrosine kinase)
- METRN (meteorin, glial cell differentiation regulator)
- MYO10 (myosin X)
- NEAT1 (nuclear paraspeckle assembly transcript 1)
- NNT (nicotinamide nucleotide transhydrogenase)
- PCDH17 (protocadherin 17)
- PFKM (phosphofructokinase, muscle)
- PIP5K1B (phosphatidylinositol-4-phosphate 5-kinase type 1 beta)
- PLCXD1 (phosphatidylinositol specific phospholipase C X domain containing 1)
- PMP22 (peripheral myelin protein 22)
- PON3 (paraoxonase 3)
- PTCH1 (patched 1)
- PVALB (parvalbumin)
- RAD23B (RAD23 nucleotide excision repair protein B)
- RBPMS (RNA binding protein, mRNA processing factor)
- RGS2 (regulator of G protein signaling 2)
- RPS11 (ribosomal protein S11)
- SON (SON DNA and RNA binding protein)
- SORBS2 (sorbin and SH3 domain containing 2)
- SPP1 (secreted phosphoprotein 1)
- SYBU (syntabulin)
- TMEM97 (transmembrane protein 97)
- TRAC (T cell receptor alpha constant)
- TSPAN13 (tetraspanin 13)
- WFDC2 (WAP four-disulfide core domain 2)
- WIPF2 (WAS/WASL interacting protein family member 2)
- XIST (X inactive specific transcript)
- ZNF589 (zinc finger protein 589)

Decreased expression (76):
ACOT9, ACTN1, ADD3, ALCAM, ANPEP, ANXA1, CA12, CCL20, CCNA2, CCND1, CCND2, CD24, CDC20, CFD, CFLAR, CHST15, CKAP4, CRABP2, CXCL2, CXCL8, CYP4B1, DACH1, DDX3Y, DMXL2, EIF1AY,
EPB41L3, FHL1, FOXG1, GPM6B, GPX3, GREB1, GSE1, HSD17B11, ID1, ID4, IL1R1, IL1R2, JAG1, KDM3A, KRT19, KRT23, LAMB1, LEFTY1, LRRC17, MAPK1IP1L, MBD4, MFAP5, MMP1, MMP12, MMP7,
MXI1, NFKBIA, NNMT, PARP2, PCOLCE2, PLPBP, PTPN12, PTPRO, RAB31, RGS1, RPL37A, RPS4Y1, SAT1, SFN, SLC5A6, TFPI2, THBS1, TP53I3, TPM1, TSPAN4, TUBA1A, VAMP8, VGLL4, WASF3, XPNPEP1,
ZFP36L2

Set: BRD-A19500257_geldanamycin_PHH_24.0_h_10.0_um
